Gene set: Jag1 Default Chondrogenic Wall GSE60641 1
Species: Mus musculus
Database: Enrichr library RNAseq Automatic GEO Signatures Mouse
Study: GSE60641
Set type: genes differentially expressed between conditions of a GEO RNA-seq study

Up-regulated or higher (250):
Arhgap22, Ar, Plxdc2, Slc30a4, Mcub, Slc5a3, AI413582, Btc, Ctsk, Prkar2b, 9930111J21Rik2, Gsr, Snai2, Add3, Abtb2, Plcb1, Gstm1, Vegfb, Clcn7, Sirpa, Tmem140, Stxbp5, Cmpk2, Klf6, Ppm1l,
Slc6a8, Atp6v1a, Itgb2, Vcan, Srgap1, Apba1, Arl8b, Cpne3, Asah1, Pamr1, Tmem106b, Pcolce2, Anxa7, Gcnt1, Tmem176a, Mns1, Pals2, Ets2, Gbp10, Fam111a, Sncg, Washc5, Gla, Slc36a1, Cd55,
Clmp, Slc2a9, Clcn5, Cd44, Mfsd11, Trim47, Prrg1, Snn, Galm, Itpripl2, Trnp1, Phgdh, Slc7a5, Ctns, Phf11b, Prune2, Cmtm3, Kctd12, Ube2l6, Impact, Kdsr, Srxn1, Epas1, Oas3, Atad2,
Camk1d, Rab32, Fth1, Trim37, Hmox1, Efs, Serpina3g, Gbp9, Rragc, Shisa5, Bhlhe41, Xdh, Sord, Appl2, Ttc7b, Rai14, Nupr1, Scrn1, Atg7, AW549877, Gpr137b, Dtnbp1, Slfn2, Zfp268, Fam171b, Rora,
Dclk1, Klhl13, Spag9, Frrs1, Capg, Sptlc2, Gbp4, Tspan18, Vps35, Dkk3, Abcc4, Vldlr, Spg21, Jcad, Fam53b, Lcorl, Fgd4, Lamp2, Mfsd1, Ca13, Sh3kbp1, Gda, Gns, Ust, B4galt5,
Ttyh2, Adamts9, Hvcn1, Acsl5, Mt2, Klhl21, Stom, Gbp6, Sgpl1, Fnip1, Uap1l1, Eeig2, Gpnmb, Mtdh, Ifi204, Nln, Nars1, Gclc, Ccnd1, Ephx1, Selenop, Slc7a2, Nsg1, Gbp2, Gvin1,
Osbpl1a, Casp1, Tmem181a, Phf11d, Amot, Gem, Gprc5b, Zeb2, Enpp2, Zfp984, Cln5, Gsta3, Trp53inp1, Hexa, Sox9, Tlr4, Entpd5, Ankrd12, Ifngr2, Mndal, Sdc3, Optn, Il6ra, Cat, Ftl1,
Opcml, Gbp7, Tmod1, Igfbp5, Rnf13, Pdpn, Rsad2, Maoa, Sqor, Spib, Fnip2, Canx, Asns, Atp6v1b2, Arrb1, Pik3r3, Osbpl6, Tnfaip2, Sat1, Slc6a6, Fam13a, Nqo1, Dhfr, Snap29, Gbp5,
Mt1, Psat1, Crebrf, Gas7, Myo5a, Calcrl, Aida, Fgfr1, Cers6, Sp110, Dnm1, Ablim1, Antxr1, Nqo2, Txnrd1, Tgfbi, Cdc25b, Anpep, Slc20a1, Cep162, Lrrc58, Uhmk1, Nmt2, Lgals8, Phactr2,
Synm, Plac9, Ccl5, Agtrap, Tex10, Gypc, Atp6ap2, Mpp1, AI607873, Oxr1, Zfp367, Ap3m2, Plin4, Hmga1, Tfrc, Stmn1, Colec12, Vat1, Shc2, Prrg4, Ifit2, Fam171a1, Gnptab, Diaph2

Down-regulated or lower (250):
Egln3 Pmepa1 Col1a1 Mark1 Col5a1 Angptl4 Atp1b1 Plcl1 Tgm2 Thbs2 Epha1 Synpo Gdf6 Nid2 Col12a1 Gpc6 Btbd3 Hs3st1 Dlk1 Hs6st2 Smoc1 Tgfb3 Tnfsf15 Prg4 Ckap4
Map1lc3a Cacna1c Mycn Jup Mmp17 Postn Parm1 Lama5 Lats2 Cdr2 Igfbp7 Fscn1 Adm Mgp Cebpd Ext1 Sfrp4 Nek6 Il4ra Whrn Prag1 Ltbp1 Trf Thbs1 Fibin
Atp5f1d Timp1 Pde4b Thbd Socs5 Ahr Lbp Ddr1 Mical2 Igf1 Tagln Lmcd1 P3h4 Upk1b Rftn1 F2r Serpinb9 Efemp2 Bmp4 Il33 Lrrn4 Hcn4 Fst Rgma Ccdc80
Cdc42ep3 Jade1 Arfgap1 Loxl1 Ndrg2 Mfap5 Smoc2 Slit3 Podn Tgfb2 Igfbp6 Smpd3 Adam12 LHFP Cemip Maged1 Angpt2 Rpl15 Ltbp4 Arhgef40 Hcfc1r1 Npr3 Lman1 Bgn Inhba
Col1a2 Sfrp2 Sema3f Serpinh1 P4ha1 Vgll3 Selenom Iglon5 Cpe Etl4 Tmeff2 P3h2 Nedd9 Klf9 Ak5 Adamts5 Col4a6 Spry1 Fzd2 Wnt2b Myl12a Hr Col16a1 Mapkapk2 Dkk2
Arg1 Ccn3 Cpxm2 Nuak1 Palld Cdh11 Col5a2 Zyx Frmd4b Sparc Col6a1 Ccn1 Prss23 Adgrl2 Nxn Pdgfrb Dhrs1 Cxcl12 Efnb2 Boc Thy1 Crim1 Phldb2 Col4a4 Acta2
Itih2 Spon2 Col11a1 Gdf10 Fmod Ccn5 Myl9 Chpf2 Dzip1l Hes1 Errfi1 Itga3 Thbs3 Prss35 Ppp2r2b Bmp1 Arhgef25 Cnpy4 Bnc1 Gdpd2 Adamts2 Adamts10 Gja1 Plxna4 Tnc
Saa3 Aldh1a1 Sod3 Timp3 Pdzrn3 Ezr Grb14 Fam98a Clu Col14a1 Kif26b Aldh1a2 Col3a1 Msln Rcn3 Slc39a10 Tnfrsf12a Hs6st1 Wnt5a H1f2 Hp Adcy7 Shroom3 Mn1 Col4a1
Fbln5 Glul Fgd3 Acaa2 Adora2a Ccdc9b Sfrp1 Ptgis F3 Amotl2 Farp1 Flot1 Fbln2 Igfbp2 Igfbp4 Eln Pdlim2 Aldh1a7 Col4a2 Col4a5 Fmo2 Nrp1 Vasn Fkbp10 Skil
Nell2 Col8a1 Pkdcc Lox Pcolce Vegfd Tmem119 Trib1 Fhdc1 Olfml2b Aplp1 Ltbp3 Gpm6a Rasl11a Col6a2 Igf2 Upk3b Ajuba Txndc5 Cdh3 Nherf1 Lbh P4ha3 Sulf1 Nectin2
